Perturbed factor: EZH2 (DataSet_03_314)
Organism: Homo sapiens
Source: KnockTF
Method: differential expression after knockdown or knockout of a transcription factor or cofactor; direction is not given

Most changed genes, in the source's order (500):
SPINK6, LCN2, CFB, VPS4A, IGFBP1, EZH2, OSCAR, ABLIM3, NEU1, DNER, UCA1, PRSS23, PKDCC, KLHL3, COL15A1, ABCA1, WFDC21P, CASP9, CYP1B1, PRPH, SERINC2, NRBP2, PDE7B, NR4A2, VKORC1,
MIMS2, FNBP1, PYGL, TTC17, TIMP3, PDLIM1, ZHX3, MAFB, HBE1, SLC16A6, CCPG1, IDI1, LHFPL2, PPP1R15B, PELI2, CLDN7, DPYSL2, ATP8B3, RAB22A, NUCB2, PABIR2, REEP1, PLEKHA6, ABCC2, CPE,
HKDC1, MSN, GLRX, SEL1L3, CTSD, CHCHD10, TMEM219, TCEA3, HEBP2, PTX3, PPTC7, C9orf152, LMTK3, BBS2, GPN2, ZNF616, SGK1, CANX, DEFB1, C2, PRDX6, CSPG4, ATP2B4, NQO2, UBAP2L,
PERP, SCARA5, TNNC1, TNFRSF11B, LRRC75B, ANO2, PTGR1, NAV1, LAMP3, CD9, DOK4, KRT80, MIR503HG, MRPL54, RAB31, POLR3GL, POLR3K, DEPDC7, EGR1, MIR1282, SLC24A1, CENPM, TRAF2, PTMS, MARCKS,
P3H2, CDKN2AIP, XPC, CHTOP, TM4SF1, HOXB5, LHPP, CDA, DOCK1, HEG1, YBX2, PECR, EBP, SHTN1, TFAM, FAM217B, REEP5, NREP, PCMTD2, SPACA6, SFPQ, FBXL16, TNFRSF12A, FSTL3, PHLDA2,
TMEM44, SESTD1, PRKCSH, RPS15, H2BC21, SMAD6, MCCC1, TCF3, CKMT1A, PPM1M, PGAM1, BCL3, TSR2, LAMA4, COL5A1, GNG11, JUN, CAV2, RAC2, VIP, RHOU, DUS3L, DDX46, SERPINE2, PITX1,
ADM, NOP16, NHLRC2, UCP2, H2AC25, GANAB, SLC3A2, ZNF593, PANX2, RRP12, WDR86, WSB1, ETS2, GLIPR2, DAPK1, PRMT7, RPS7, MC1R, TXNL4B, TRAK1, GLIPR1, PATE3, RPS19BP1, ECM2, LIAT1,
GCNT3, MRTO4, IDNK, DENND3, ANKRD33, DPYSL3, PLIN2, SNRPA, ATP1B1, IRF2BPL, TBL1X, OAZ2, GALNT11, CDH1, BEX2, PRDX4, MYPOP, CHAC1, HSDL2, EEF1A2, LOC644936, SLITRK4, PHF21A, PPP5C, RAB26,
CKMT1B, S100A14, RAB29, TIMM10, ATXN1, ITFG2, HOXB8, SLC45A3, ALPK1, UCN2, ACO2, SMN2, ZNF664, MLLT11, KCTD15, APP, NTN4, SPIRE1, ACCS, KBTBD11, TPM4, GPRC5A, RHOBTB3, AEN, ALDH5A1,
MYRF, KLF13, AKR1B1, LAMC1, LOC389765, DUSP1, CBFB, SHANK3, CRIP2, AIRIM, GNAI2, ZNF362, UPF1, CXXC5, JPH3, LINC03040, NRP1, UHMK1, ID4, AVPI1, RBL2, ZNF512, ECHDC2, EPHX2, TIMP4,
EFCAB14, HSPA14, DLAT, PPP1R3C, SH3GLB2, BANF1, NACC2, SLC35B4, VPREB3, RHOV, DDX19A, P4HA2, GLRB, GBP2, SEC61A2, RBM28, ZNHIT1, COX14, SNAP25, PYGB, CEBPD, ITPRIP, ZEB2, PHPT1, CYP2R1,
SLC2A3, SDHD, PER3, SEMA4D, DKK1, EPOR, MRPL17, ANXA1, ANXA4, PTPN12, SLC20A1, ZNF358, ELF3, TMEM11, MXD4, PDE3A, TNFAIP6, LOX, AK3, PLEKHA8P1, PAPSS2, RRP9, LURAP1L, VIM, DHCR7,
PACC1, EHF, GDPD5, FLNB, PDZD2, SFTA2, JARID2, FUBP1, ALPP, PCNP, PRRT1, ID1, DHRS7, CMAS, OSMR, SAFB, PNO1, GPER1, NOCT, BNC2, MAOB, TRIM44, CD44, BYSL, TTYH3,
CCNG1, OLFM1, FOXO4, PPARGC1A, BNIP1, GPAA1, DCBLD2, VTN, PPEF1, H1-2, DPY19L1, SLC35C1, SH3PXD2B, PTGES, IGFBP7, HABP4, TMEM63B, MCM2, IFNGR1, ZNF395, NOTCH3, EMG1, PLAU, OTUD1, TMEM106A,
HMGB3, CDC42EP4, IL6, MRPS16, SLC9D1, TPBG, MSANTD3, EDEM1, RETSAT, DOCK9, RBMX, MED19, WIPI1, EIF1AD, TBC1D9, ZNF614, ENOSF1, CCDC92, MED10, ARID5B, AHNAK2, SLF1, SIPA1L2, C1RL, NCR3LG1,
CDRT4, NAMPT, H2BC5, TCP10L, BTG3, CFD, H2AC6, OPN3, ZNF83, TNNT1, TYW3, NPTX1, PPL, LXN, PINX1, FLNA, SEC23IP, JAG1, CCNI, PLP2, SLC25A19, SYT17, DRG2, ITGAV, ZNF337,
MED11, POP7, SDC4, PDE4D, LIFR, AMT, ZNF511, CCL5, FIS1, JAK1, FCMR, NICN1, SARS2, PTGFRN, CTXN1, ST3GAL4, LINC00473, AHRR, IMP4, LARP6, SMC6, WDR36, AGO2, LOC100131551, QRFPR,
P2RY11, C11orf24, LOC283392, STMN3, SENP2, NOB1, DICER1-AS1, LAS1L, LGTN, CPS1, CCT3, DUSP19, H1-0, AGMAT, EMC8, DDX51, PCTP, P2RX6, PHACTR2, PALLD, BRD3, HPRT1, RAB8B, OASL, NFKBIE,
CNN3, SCRN1, LOC401127, NOP56, IDH1, CENPN, ACAD11, PSMD6, AHCYL1, ZNF17, VAV2, CDT1, MMP15, TMEM116, NCOR1, DLG4, DCAF6, RRM2, REXO4, TMEM117, ABLIM2, TLCD1, SMARCAD1, SCARNA9, FHL1,
MAP3K7CL, PIK3C2B, B3GAT3, CD320, ARV1, SH3KBP1, CSK, ETV6, STIM1, FZD4, HMGCS1, UBE2R2, SLC22A3, IL24, CHORDC1, MVP, TRIB1, PHLDB2, PLAC8L1, MAP4K2, RLIG1, RRP8, ZNF385A, EVI5L, MOV10
